# SETD2

Organism: Homo sapiens
Source: Harmonizome dataset CM4AI KOLF21J CRISPRi Gene Perturbation Atlas
Set type: gene perturbation
Association: gene-gene perturbation associations by differential expression of gene A following perturbation of gene B
Measurement: gene expression by RNA-seq

SET domain containing 2. Huntington's disease (HD), a neurodegenerative disorder characterized by loss of striatal neurons, is caused by an expansion of a polyglutamine tract in the HD protein huntingtin. This gene encodes a protein belonging to a class of huntingtin interacting proteins characterized by WW motifs. This protein is a histone methyltransferase that is specific for lysine-36 of histone H3, and methylation of this residue is associated with active chromatin. This protein also contains a novel transcriptional activation domain and has been found associated with hyperphosphorylated RNA polymerase II. [provided by RefSeq, Aug 2008] (NCBI Entrez Gene Database, 29072)

Increased expression (249):
SLC26A1, PAX7, CD300A, GFAP, ASB18, RPE65, DIRAS2, WLS, MYOM2, TRIM77, UBE2U, RAPSN, GJB4, SGPP2, IZUMO3, IGFL3, CELF3, FGL1, OR2A42, PCDHB4, PKP1, HGF, TMEM151A, RIMBP2, CLEC19A,
LY6G6F, ADAMTSL5, SFTPB, KLLN, THEMIS, ABCA4, SLC22A7, ERAP2, BTBD18, BTBD19, ST8SIA4, SCIN, ANXA2R, WFDC11, WT1, CPLX1, PCDH8, C1orf146, MEIKIN, NPIPA5, NPIPA8, SPINK13, B3GNT8, IL2RB, VSX1,
ACOT12, GALR2, CD36, ZNF492, CIMIP4, FMOD, FOXN4, LMNTD1, ASB9, SRPK3, TMEM190, LY6K, SDR16C5, PNPLA1, FGFBP2, FAM131C, FMO2, PLN, PRR20G, SMIM47, DUSP13B, PRRT1B, RAMACL, CTXND1, H3C3,
H3C11, CABCOCO1, CRACDL, FYB1, VCX3B, UTS2, CELA2A, SLC22A14, NTRK2, NDRG1, SBK3, HRH1, ABCC3, COL20A1, CD274, ZACN, LILRA6, CEMP1, GABRB2, GDA, PIWIL1, MYOT, C1QL2, MIP, C1orf162,
OR2A14, SCRT2, SCN10A, CLDN9, CCDC17, TMIE, UCN, GPD1, EFCAB12, ZNF703, NLRC3, EFCAB9, KCNMA1, TNR, SYNE3, OTOP2, NR5A1, B4GALNT2, MRLN, CLIC5, EBF3, ITGBL1, SULT1E1, ZNF132, KRTAP5-11,
ALDH3A1, LYPD5, EREG, CH25H, SIGLEC15, BTNL2, CRYBA1, NIPAL4, PRR35, APOC2, TRIM50, BEAN1, FOXE3, LRRC19, VWA3A, TPSB2, HPD, SIAH3, CLRN1, CDHR4, C2orf66, BPIFB4, CHST5, ERICH6B, WFDC6,
SCT, TEX12, C5orf46, TEX38, PLA2G2C, EIF3CL, HTR4, MAGEA12, REG1A, POU4F1, CD86, TRPM5, NXF3, TM4SF19, OXER1, OR4M2, GOLGA8R, RP1, AHSG, ANGPTL3, SMPD1, SERPINC1, MEPE, CHAT, ITPKA,
CSTA, TMIGD3, ACKR1, CROCC2, FCN3, PRSS54, CLPSL1, P2RX7, OR13A1, PCDHGB4, CLCA1, ALLC, ERVV-2, LMAN1L, FZD1, CEP78, CTSV, TMPRSS5, ARL11, ANGPTL4, CHAD, IRAK1BP1, CCDC60, CYB5R4, CUX2,
HLA-DRB1, MIB2, PDE4D, OTOA, SSC4D, SOCS7, CFAP58, THSD1, PCDHGA9, NEDD4L, MOGS, SERPINI2, PCSK7, KRT7, EEA1, DNAJC5G, DYNC1LI2, GPAM, GALNT18, PDE6C, CHCT1, KANSL3, NEK1, MIA, ENPP4,
KIAA2012, GPRASP3, PDE6G, EPB41L5, HSPE1, RBM20, ZIM3, ZNF609, CTSB, NRIP2, SLC25A3, TAS2R31, TMEM231, ETV5, NEMF, CLDND1, AHCYL2, LRRTM4, TIMM10, ELP4, FHL1, BLM, VSIG10L, FAM168A

Decreased expression (135):
SMARCD3, MANSC4, PLCXD3, SLITRK1, PSORS1C1, CD48, SPDYE2B, SLFN12L, CATSPER4, GJD2, PRDM7, CXCR4, PADI4, IL32, FBLN7, CXCL1, ADAMTSL3, PPARG, MYBPHL, TMEM217, RGPD1, MMP28, DIO1, LKAAEAR1, SLC22A16,
PSKH2, SMIM38, NAT2, MLIP, CCDC196, PCDH19, TAPBPL, NR1D1, LOC112694756, PFN4, RELN, WHR1, ATP5F1E, UNC13A, ETV4, ZNF423, LSM6, ZNF527, EFNB1, ZFR2, C19orf85, CRYAB, PRICKLE3, ABHD8, SRSF4,
C22orf23, IGSF23, JAKMIP1, CPEB2, NOXRED1, ZNF25, MFNG, TRIB1, PCID2, RIMS1, OLFML2A, MLXIP, IFTAP, ARG2, MRPL2, CENPV, SETD2, TIPARP, POLR2J2, POGK, RNF138, NFKBIL1, CPN1, KIRREL2, CNGA4,
NPL, PHTF2, ABCB6, DOC2B, MROH8, DVL3, NUCLEOLIN, ZFP36L1, HLA-G, SIAE, HSPA8, BMP1, SPMIP4, FAM50B, ECE1, SH3RF1, MTA3, PQBP1, PDCD2, FBXW7, PPM1G, GAN, SRRM2, ZC3H12C, NCAM1,
PNPLA4, RDM1, ZNF343, CALM1, SH3RF2, YWHAH, ZNF177, GTF2H2C, FKBP5, NOL3, ARHGAP39, DOCK4, MAT2A, ZBTB48, CAMTA1, MIOS, WNT3, UFSP2, AK3, BAG4, RSRC1, RPH3A, PDE1A, TMEFF1, PPP1R13B,
MTRF1L, PARPBP, PDK2, GATC, MIER2, TM6SF2, AP1M2, HSPA9, PIGX, ALDH18A1
